# SCH-23390

Organism: Homo sapiens
Source: Enrichr library LINCS L1000 Chem Pert Consensus Sigs
Set type: genes differentially expressed after treatment with a drug or compound
Resource: https://maayanlab.cloud/sigcom-lincs/#/Download

Up-regulated or higher (249):
ACSL5, ACTA1, ADAMTS5, ADD3, ADH1B, AGTR1, AK1, AMPD1, ANPEP, AOC1, AQP3, ARMCX1, ARMCX2, ARMCX5, ARMCX6, ARPP19, ASB13, ASPN, ATF5, ATP2A1, ATP5MG, ATRAID, AZU1, BANF1, BBOX1,
BCAM, BEX3, BIN1, C3, CA12, CACNA2D2, CAPN3, CASP1, CAVIN3, CCDC28B, CCN3, CCNB2, CD58, CD74, CD9, CDC20, CDC42EP3, CDH6, CDK2AP1, CEP55, CFB, CFTR, CHEK1, CHEK2, CHGB,
CHI3L1, CHRNA1, CKM, CLC, CLIC5, CLNS1A, CNOT3, COX7A2L, CPA3, CRABP2, CRYAB, CSRP3, CTSG, CX3CL1, CXCL12, CXCL14, CYB561, CYBRD1, DACH1, DBH, DCK, DCX, DEFA5, DEPTOR, DLC1,
DNASE1L3, DOCK4, EFNB2, EIF3F, EIF3L, ELN, EMX2, ENO3, ENPP2, ERBB4, ESR1, FBXL12, FBXO11, FCER1A, FCN3, FIS1, FMO5, FOLR1, FXYD1, GALNT6, GATA2, GATA3, GNAS, GNG11, GPN1,
GRIA2, GSTZ1, HDAC9, HMGN3, HOXC10, HOXD1, HPGD, HPN, HYAL2, IFI44, IFIT1, IGFBP2, IGFBP4, IGFBP6, IRX5, ITGBL1, KCNS3, KIF11, KIF20A, KLHL41, KRT14, KRT15, KRT5, LAMP3, LAPTM4B,
LDB2, LGALS3BP, LPAR1, LRRN3, LSM5, LSM6, LY6E, MAB21L1, MAD2L1, MAGED1, MCM6, METTL17, MFAP5, MSLN, MT1X, MTRR, MYBPC1, MYBPC2, MYH2, MYH3, MYH7, MYL1, MYL2, MYL3, MYL6B,
MYOT, MYOZ1, MYOZ2, MYT1L, NDRG2, NEO1, NETO2, NREP, NUSAP1, OBSL1, OLFM4, OTULINL, OXCT1, PAK1, PATZ1, PCLAF, PDE2A, PDGFC, PDGFD, PENK, PFDN5, PKM, PLAAT4, PLAC8, PLAT,
PLCB1, PMM2, POLR2L, POSTN, PPL, PPP2R3C, PRG2, PRPF4, PRSS21, PTX3, PUF60, PXDN, PYCARD, RAB38, RAC2, RAD51AP1, RETREG1, RFTN1, RIPOR2, RPL35, RTP4, RYR1, SCGB1A1, SELENBP1, SERPINH1,
SHB, SI, SIX2, SLC34A2, SLC3A1, SLCO3A1, SLIT3, SMAD6, SMC2, SNRPD2, SOSTDC1, SOX11, SPATA20, SPRED2, SUGCT, SUV39H1, SVIL, TARBP1, TFPI2, TGFBR2, THAP12, THOC5, TIAM1, TIMM8B, TIMP3,
TM4SF1, TMEM131L, TMEM223, TNC, TNFSF10, TNNC1, TNNC2, TNNI1, TNNI2, TNNT1, TNNT3, TOP2A, TOX, TP53I3, TPM3, TPSAB1, TPSB2, TSNAX, TTN, TXNDC9, UGT2B17, WFDC2, WT1, XPNPEP1

Down-regulated or lower (245):
ABHD3, ABLIM1, ADA2, ADAM19, ADGRG6, ADM, ADO, AEBP1, AHNAK, AK4, AKAP12, AKR1B10, ALAS2, ALB, ALDH1A1, ALDOC, ANO1, ANXA1, ANXA3, ANXA6, ARG2, ARL4A, ASNS, ATP6V1C1, ATP6V1D,
BAG3, BCAS1, BEX1, BLNK, BLVRB, BMP6, BPGM, BRD2, BTG1, C5AR1, C7, CA2, CALCOCO2, CAV1, CAV2, CCDC86, CCK, CCL8, CD44, CD99, CDC34, CDKN1A, CDO1, CDS1, CHI3L2,
CHST15, CLIC4, CNDP2, CNTN1, COL15A1, COL9A3, COLEC11, COLEC12, CPS1, CSGALNACT1, CSRP2, CSTB, CTSL, CTSS, CXCL8, DAPK1, DDIT4, DHDDS, DHRS2, DNAJC6, DPYSL3, DUSP3, DUSP5, EEF1A2, EGLN3,
EGR2, EIF3A, EIF5A, ELOVL2, ELOVL5, EMP3, EPB41L3, EZR, F13A1, FA2H, FCGR3B, FGA, FGL2, FILIP1L, FLNA, FLNB, FN1, FOS, FOSL1, FOXO1, G0S2, GATM, GBP2, GCH1, GDPD3,
GLIPR1, GLUL, GM2A, GOLGA8A, GOLM1, GPNMB, GPR137B, GPX2, HEBP2, HECA, HERPUD1, HHEX, HILPDA, HLA-DMB, HMG20B, HMOX1, HSD11B1, HSPA1A, HSPA6, HSPB8, HTATIP2, IER3, IFI27, IGF2BP3, IGFBP3,
IGFBP5, IKZF1, IMPDH1, IQGAP2, ITGA6, JAK1, KAT2B, KAZN, KDM3A, KDM7A, KIAA0753, KIF5C, KLF6, KRT18, LCN2, LEF1, LEPROT, LMO4, LRRFIP1, LYST, LYZ, MAGEA3, MAP1LC3B, MARCKS, MBD2,
MCUB, MDFIC, ME1, METRN, MKNK2, MPP1, NAP1L2, NBPF10, NDRG1, NEBL, NEU1, NLGN4X, NOTCH2NLA, NPIPB3, NPL, NR0B1, NR2F6, NUDT4, OPN3, PCDH9, PDIA3, PEG3, PERP, PFKP, PHLDA1,
PIR, PKP2, PLA2G2A, PLA2G7, PLEK, PLOD2, PPIF, PRKD1, PROM1, PSAP, PSAT1, PTPRN2, RAB11FIP1, RAB25, RAB3B, RABGGTB, RAP2B, REEP5, RHOB, RNASET2, RRAGD, RSRP1, S100A10, S100A7, S100A9,
S100P, SAT1, SCD, SCRG1, SERINC5, SERPINA1, SERPINA3, SERPINA5, SERPINB9, SHTN1, SKAP2, SLC16A1, SLC25A37, SLC2A1, SLC38A1, SLC39A14, SLC7A5, SNX10, SORD, STAR, STEAP1, STX1A, STX3, STX7, TBC1D9,
TCEAL2, TCP1, TDO2, TES, TF, TLR4, TNFRSF21, TPD52, TPP1, TSPAN5, TSPAN8, TWIST1, TXNRD1, UBE2H, VAT1, VCL, VDAC1, VIM, WLS, YTHDF1
